Set: LJP006 A549 24H-gefitinib-10
Species: Homo sapiens
Database: Enrichr library LINCS L1000 Chem Pert
Set type: genes differentially expressed after treatment with a drug or compound
Resource: https://clue.io/

Up-regulated or higher (69):
- HMGCS1 (3-hydroxy-3-methylglutaryl-CoA synthase 1)
- SPP1 (secreted phosphoprotein 1)
- S100A9 (S100 calcium binding protein A9)
- TSPAN8 (tetraspanin 8)
- FDPS (farnesyl diphosphate synthase)
- IDH1 (isocitrate dehydrogenase (NADP(+)) 1)
- BEX1 (brain expressed X-linked 1)
- MSMO1 (methylsterol monooxygenase 1)
- VAT1 (vesicle amine transport 1)
- ACAT2 (acetyl-CoA acetyltransferase 2)
- ANOS1 (anosmin 1)
- ATP5PD (ATP synthase peripheral stalk subunit d)
- TMEM45A (transmembrane protein 45A)
- TNFSF10 (TNF superfamily member 10)
- MYH10 (myosin heavy chain 10)
- MYB (MYB proto-oncogene, transcription factor)
- INSIG1 (insulin induced gene 1)
- FBLN1 (fibulin 1)
- PDZK1IP1 (PDZK1 interacting protein 1)
- ZFP36L2 (ZFP36 like 2 zinc finger CCCH-type)
- AK4 (adenylate kinase 4)
- DPYSL3 (dihydropyrimidinase like 3)
- CXADR (CXADR cell adhesion molecule)
- CXCR4 (C-X-C motif chemokine receptor 4)
- IFITM1 (interferon induced transmembrane protein 1)
- FADS1 (fatty acid desaturase 1)
- KAZN (kazrin, periplakin interacting protein)
- DHCR24 (24-dehydrocholesterol reductase)
- LDLR (low density lipoprotein receptor)
- ALDOC (aldolase, fructose-bisphosphate C)
- LGALS3BP (galectin 3 binding protein)
- PDGFRL (platelet derived growth factor receptor like)
- TRIB3 (tribbles pseudokinase 3)
- FDFT1 (farnesyl-diphosphate farnesyltransferase 1)
- ASXL2 (ASXL transcriptional regulator 2)
- KRT17 (keratin 17)
- SATB1 (SATB homeobox 1)
- SQLE (squalene epoxidase)
- CYP51A1 (cytochrome P450 family 51 subfamily A member 1)
- CASP10 (caspase 10)
- ADD3 (adducin 3)
- CYP4B1 (cytochrome P450 family 4 subfamily B member 1)
- VDAC1 (voltage dependent anion channel 1)
- SEPTIN8 (septin 8)
- SCD (stearoyl-CoA desaturase)
- TMSB15A (thymosin beta 15A)
- COL14A1 (collagen type XIV alpha 1 chain)
- MME (membrane metalloendopeptidase)
- EGFL6 (EGF like domain multiple 6)
- ITGBL1 (integrin subunit beta like 1)
- MTSS1 (MTSS I-BAR domain containing 1)
- QPRT (quinolinate phosphoribosyltransferase)
- HCFC1R1 (host cell factor C1 regulator 1)
- NREP (neuronal regeneration related protein)
- SFN (stratifin)
- GSTM3 (glutathione S-transferase mu 3)
- ASS1 (argininosuccinate synthase 1)
- TRIM29 (tripartite motif containing 29)
- CFB (complement factor B)
- FZD5 (frizzled class receptor 5)
- ACKR3 (atypical chemokine receptor 3)
- HBB (hemoglobin subunit beta)
- CD24 (CD24 molecule)
- IFI27 (interferon alpha inducible protein 27)
- TSC22D3 (TSC22 domain family member 3)
- ISG15 (ISG15 ubiquitin like modifier)
- NUPR1 (nuclear protein 1, transcriptional regulator)
- PXDN (peroxidasin)
- IFIT3 (interferon induced protein with tetratricopeptide repeats 3)

Down-regulated or lower (33):
IGL, TIMP3, POSTN, TFPI2, ADAM19, TNC, EPS8, SELL, NT5E, ZFP36L1, TSPAN13, CXCL1, CCN1, MICAL2, CD59, RGS2, GNG11, S100P, CD44, IARS2, INPP4B, HEY1, PHLDA1, CTSZ, BMP4,
HLA-DQA1, DUSP6, CYTL1, LPXN, RGS1, NLRP2, TMEM158, CPB1
